# CHRNB1

Organism: Homo sapiens
Source: Harmonizome dataset CM4AI KOLF21J CRISPRi Gene Perturbation Atlas
Set type: gene perturbation
Association: gene-gene perturbation associations by differential expression of gene A following perturbation of gene B
Measurement: gene expression by RNA-seq

cholinergic receptor, nicotinic, beta 1 (muscle). The muscle acetylcholine receptor is composed of five subunits: two alpha subunits and one beta, one gamma, and one delta subunit. This gene encodes the beta subunit of the acetylcholine receptor. The acetylcholine receptor changes conformation upon acetylcholine binding leading to the opening of an ion-conducting channel across the plasma membrane. Mutations in this gene are associated with slow-channel congenital myasthenic syndrome. [provided by RefSeq, Jul 2008] (NCBI Entrez Gene Database, 1140)

Increased expression (223):
PENK CD19 KLRF1 SCNN1B ADAM2 OR1B1 RBM24 PAX7 PLET1 IL1RN CDH10 CCR9 MIXL1 PVRIG PDILT PARP3 DBH PLAAT4 DES GNGT2 ZMYND15 COL19A1 SLC5A7 PLCH2 SCNN1G
CCL5 FAM167A CXorf65 DRICH1 COLEC10 KRT20 MS4A4E PCDHB9 SLC26A1 SPINK7 NEU4 GIMAP4 VSX1 CAPS PTGS1 TEX38 LVRN FAM9B ZNF804B STAP1 B3GNT6 CRYGC WNT8B RFPL3 TRAT1
LY6G6F ABCG5 GNAT3 PSCA ACVRL1 LACTBL1 NPIPA7 NR4A3 FAM90A12 FOXC2 KHDC1L OSTN DLK1 IL7R SAMD15 OPN5 PTH MYEOV ASB9 SPRR2F LRRC8C-DT CIMAP1B MAJIN PPDPFL CFAP206
VEGFD PHF24 DUSP9 CLEC17A CELA2A ID3 OR5H2 ACTL8 IFIT1B FOXL1 SLC6A18 ENPP6 CFAP74 PLEK TFPI NXPE1 PSAPL1 GJD4 PIWIL3 OR2L2 TBX3 PDE1B AWAT1 IL5 ANXA10
NR1H4 HCRT HKDC1 PSKH2 POU2AF1 C2CD4A GH1 PCDHGA3 PATE2 GPBAR1 LOC102723971 ITPKA ANKS4B UNCX RGR HMGCS2 SV2B NXNL1 LCNL1 RESP18 TMEM132E VNN2 APOH MBOAT4 BMX
CRYBB3 IL36R NOX1 CHRNA6 LAMP3 MYH7B NKX6-1 GPD1 SPINT4 NMBR PITX2 SPDEF REG1A TESC CXorf58 PCDHGA11 FKBP1C NCR3 HIGD2B VMO1 HLA-DQA2 SLC4A1 C4BPA NLRP5 ARL13A
INCA1 TPPP3 PTPN7 IP6K3 RAD1 MED19 HDDC2 RBM19 DNAH11 NR2C1 MED26 FAM20A SAMSN1 C16orf54 CHMP2B NOD2 TXNL4A MCM3 LSR TTC7A NGRN C19orf47 GALNT5 SLC10A5 KCNH2
NTMT1 EPHB3 CCDC194 KIF3A CA13 YTHDF3 FCGBP LIMK2 S100A10 FZD5 SLC22A24 NPHS1 MINK1 UBXN1 MRPS9 PHLDB2 REL PNPLA8 ANKRD45 CYLD BCAP31 TRAPPC14 ATP23 MSH4 TGOLN2
SCFD1 PRELID3A BCL10 TARS2 TSN ACSBG1 PPP1R3F MYL12B CENPQ IFT27 MRPS11 CNBP OXCT1 GPR27 RBM27 ANKRD35 KIF1B C11orf96 IQSEC3 NDUFAF4 NLRP12 LRRC14 PHKA1

Decreased expression (117):
- MPZL3 (myelin protein zero like 3)
- MPP7 (MAGUK p55 scaffold protein 7)
- ZNF283 (zinc finger protein 283)
- TEN1 (TEN1 subunit of CST complex)
- TIMM10B (translocase of inner mitochondrial membrane 10B)
- COL4A4 (collagen type IV alpha 4 chain)
- RETSAT (retinol saturase)
- GPNMB (glycoprotein nmb)
- DNAH1 (dynein axonemal heavy chain 1)
- POLDIP3 (DNA polymerase delta interacting protein 3)
- TMEM59L (transmembrane protein 59 like)
- PDE6G (phosphodiesterase 6G)
- PCDHA11 (protocadherin alpha 11)
- TGFB3 (transforming growth factor beta 3)
- KIF13A (kinesin family member 13A)
- DENND1C (DENN domain containing 1C)
- GBX2 (gastrulation brain homeobox 2)
- ZIC1 (Zic family zinc finger 1)
- CAMKMT (calmodulin-lysine N-methyltransferase)
- KCTD4 (potassium channel tetramerization domain containing 4)
- MANSC1 (MANSC domain containing 1)
- TSKS (testis specific serine kinase substrate)
- BRINP2 (BMP/retinoic acid inducible neural specific 2)
- LYNX1 (Ly6/neurotoxin 1)
- EFEMP2 (EGF-like fibulin extracellular matrix protein 2)
- ZNF90 (zinc finger protein 90)
- NOXRED1 (NADP dependent oxidoreductase domain containing 1)
- SLC25A41 (solute carrier family 25 member 41)
- XPNPEP2 (X-prolyl aminopeptidase 2)
- OR2A42 (olfactory receptor family 2 subfamily A member 42)
- PTGS2 (prostaglandin-endoperoxide synthase 2)
- WDR87 (WD repeat domain 87)
- SGCG (sarcoglycan gamma)
- MT1G (metallothionein 1G)
- ADIRF (adipogenesis regulatory factor)
- PLB1 (phospholipase B1)
- IL1R1 (interleukin 1 receptor type 1)
- ADAM8 (ADAM metallopeptidase domain 8)
- CDH15 (cadherin 15)
- LTB (lymphotoxin beta)
- FAM107A (family with sequence similarity 107 member A)
- KISS1 (KiSS-1 metastasis suppressor)
- GCSAM (germinal center associated signaling and motility)
- ATOSB (atos homolog B)
- DCDC2B (doublecortin domain containing 2B)
- NOPCHAP1 (NOP protein chaperone 1)
- MC1R (melanocortin 1 receptor)
- ERICH6 (glutamate rich 6)
- RHOXF2 (Rhox homeobox family member 2)
- DMP1 (dentin matrix acidic phosphoprotein 1)
- CFAP99 (cilia and flagella associated protein 99)
- UPK1B (uroplakin 1B)
- HAPLN2 (hyaluronan and proteoglycan link protein 2)
- TMEM62 (transmembrane protein 62)
- ANO10 (anoctamin 10)
- PGF (placental growth factor)
- RASEF (RAS and EF-hand domain containing)
- ZNF641 (zinc finger protein 641)
- C4orf33 (chromosome 4 open reading frame 33)
- ACTR5 (actin related protein 5)
- HIVEP3 (HIVEP zinc finger 3)
- ANAPC13 (anaphase promoting complex subunit 13)
- NSUN4 (NOP2/Sun RNA methyltransferase 4)
- TNS1-AS1 (TNS1 antisense RNA 1)
- NSD3 (nuclear receptor binding SET domain protein 3)
- ICMT (isoprenylcysteine carboxyl methyltransferase)
- SCAI (suppressor of cancer cell invasion)
- TVP23A (trans-golgi network vesicle protein 23 homolog A)
- FNTB (farnesyltransferase, CAAX box, subunit beta)
- ADCK5 (aarF domain containing kinase 5)
- SMIM24 (small integral membrane protein 24)
- TKFC (triokinase and FMN cyclase)
- ACTA2 (actin alpha 2, smooth muscle)
- KDELR3 (KDEL endoplasmic reticulum protein retention receptor 3)
- GTSE1 (G2 and S-phase expressed 1)
- RPSA2 (ribosomal protein SA 2)
- MATCAP1 (microtubule associated tyrosine carboxypeptidase 1)
- ZIC2 (Zic family zinc finger 2)
- EDEM3 (ER degradation enhancing alpha-mannosidase like protein 3)
- MAP7D3 (MAP7 domain containing 3)
- AEBP1 (AE binding protein 1)
- MX2 (MX dynamin like GTPase 2)
- ALMS1 (ALMS1 centrosome and basal body associated protein)
- ZKSCAN8 (zinc finger with KRAB and SCAN domains 8)
- RCL1 (RNA terminal phosphate cyclase like 1)
- ZNF263 (zinc finger protein 263)
- TRNT1 (tRNA nucleotidyl transferase 1)
- PFKFB3 (6-phosphofructo-2-kinase/fructose-2,6-biphosphatase 3)
- RUNDC3A (RUN domain containing 3A)
- RPGRIP1 (RPGR interacting protein 1)
- ZNF469 (zinc finger protein 469)
- PSAT1 (phosphoserine aminotransferase 1)
- ZNF816 (zinc finger protein 816)
- ACP3 (acid phosphatase 3)
- PAG1 (phosphoprotein membrane anchor with glycosphingolipid microdomains 1)
- TEDC1 (tubulin epsilon and delta complex 1)
- MEF2A (myocyte enhancer factor 2A)
- ARHGEF11 (Rho guanine nucleotide exchange factor 11)
- PDZRN3 (PDZ domain containing ring finger 3)
- PROM2 (prominin 2)
- GRIN3B (glutamate ionotropic receptor NMDA type subunit 3B)
- MATCAP2 (microtubule associated tyrosine carboxypeptidase 2)
- UST (uronyl 2-sulfotransferase)
- CHAC1 (ChaC glutathione specific gamma-glutamylcyclotransferase 1)
- CITED2 (Cbp/p300 interacting transactivator with ED-rich tail 2)
- COMMD2 (COMM domain containing 2)
- GTF2E2 (general transcription factor IIE subunit 2)
- RRAGC (Ras related GTP binding C)
- VPS53 (VPS53 subunit of GARP complex)
- MED12L (mediator complex subunit 12L)
- SETD5 (SET domain containing 5)
- ZNRF3 (zinc and ring finger 3)
- RPIA (ribose 5-phosphate isomerase A)
- SORD (sorbitol dehydrogenase)
- PALM2AKAP2 (PALM2 and AKAP2 fusion)
- WFDC3 (WAP four-disulfide core domain 3)
- ABCG1 (ATP binding cassette subfamily G member 1)
